Organism: Mus musculus
Source: Enrichr library RNA-Seq Disease Gene and Drug Signatures from GEO
Set type: genes differentially expressed between conditions of a GEO RNA-seq study
Resource: http://www.ncbi.nlm.nih.gov/geo/

Up-regulated or higher (494):
Aars1, Abca7, Abtb2, Acadm, Acadvl, Acap1, Acsl4, Actn1, Adam19, Adap1, Adarb1, Adgre5, Adipor2, Aftph, Agfg1, Ahcyl2, Ahnak, Ahr, AIM1, Akap11, Akap13, Akr1b1, Aldoa, Alkbh5, Ankrd11,
Anp32a, Anxa2, Arcn1, Arhgap30, Arid5a, Arl6ip1, Arpc1b, Arrb1, Asxl1, Atad2, Atl3, Atp1a1, Atp1b3, Atp2a2, Atp2b4, Atp5f1b, Atp6v0a2, Atrip, Axl, B4galt1, Bach2, Baz1b, Birc3, Birc6, Brca2,
Bsg, Bub1b, Cab39, Calm3, Cand1, Capg, Cars1, Casc3, Casp8ap2, Cbx5, Ccdc50, Ccl20, Ccr6, Ccr7, Cct3, Cct5, Cct7, Cct8, Cd24a, Cd44, Cd47, Cd5l, Cdkn1b, Cenpb, Cenpe,
Cep170, Cert1, Cfl1, Chaf1a, Chchd2, Chd3, Chd4, Chd7, Chmp4b, Chp1, Ckb, Cldnd1, Clic4, Clip1, Cltc, Cluh, Cnn2, Comt, Cotl1, Cox4i1, Cpox, Crem, Cse1l, Csnk2a1, Ctla4,
Ctnnb1, Ctsb, Cul7, Cyba, Cyfip2, Cytip, Cyth1, Cyth4, Dclk1, Ddit4, Ddx23, Ddx3x, Dhx15, Dnmt1, Dusp4, Dync1h1, Dynlt1f, Edem1, Eea1, Eef2, Ehd1, Ehd3, Ehd4, Eif2s2, Eif3a, Eif3c,
Eif4enif1, Eif4g1, Eif5, Eif6, Eprs1, Ezh2, Ezr, Fau, Fbxw11, Fem1b, Fen1, Fkbp4, Flii, Flna, Flnb, Focad, Fosl2, Furin, Fxr2, Gars1, Gdi2, Gem, Gfod1, Gm10275, Gm10359,
Gm12671, Gm15500, Gm21092, Gm28661, Gm2a, Gmfb, Gna13, Gnai2, Gnb2, Golga4, Gpx4, H1f0, H1f4, H2-D1, H2-K1, H2-T22, H2-T23, H2ac15, H2ac18, H2ac19, H2ac20, H2ac25, H2ac4, H2ac6, H2ax,
H2az1, H2bc12, H2bc18, H2bc22, H2bc3, H2bc4, H3c11, H3c15, H3c2, H3c6, H4c1, H4c18, H4c2, H4c3, H4c4, H4c8, Hax1, Hccs, Hcls1, Hdac1, Hdlbp, Hectd1, Herc1, Hif1a, HIST1H2AP,
Hk1, Hk2, Hmox2, Hnrnpa0, Hnrnpa2b1, Hnrnpa3, Cpd, Hsp90aa1, Hspa4, Hspa4l, Huwe1, Hvcn1, Igf2r, Igfbp4, Il16, Il17a, Il17f, Il21, Il2ra, Il2rb, Inpp5b, Inpp5d, Ints4, Ip6k1, Ipo5,
Iqgap1, Irf8, Itga3, Itm2c, Jade2, Jmjd1c, Junb, Elk3, Kdm1a, Kdm2b, Kdm5b, Kdm5c, Kif1b, Klhdc4, Kpna2, Kras, Larp1, Lgals1, Lif, Limk2, Lmnb1, Lonp1, Lpxn, Lrig1, Lrrc58,
Lrrc59, Lrrfip1, Lta, Luc7l, Ly75, Lyst, Maf, Malt1, Map4, Map4k4, Mapkapk2, Mapkapk3, Marcksl1, Mars1, Mcm6, Med14, Mfhas1, Mki67, Mllt6, Mphosph6, Mrfap1, mt-Atp6, mt-Cytb, mt-Nd1, mt-Nd4,
mt-Nd5, Mthfd2, Myef2, Myh9, Myo10, Nans, Nars1, Ncoa3, Ncs1, Ndst1, Ndufs2, Nfat5, Nfkb1, Nfkb2, Nfkbia, Niban1, Npepps, Nr4a1, Nr4a2, Nr4a3, Nsd1, Nsf, Nup98, Oaz1, Osbpl8,
Ostf1, Oxsr1, Pabpc1, Paf1, Pafah1b1, Pagr1a, Pcbp2, Pcnt, Pde7a, Pdgfb, Pdia6, Pds5a, Pfkp, Pgam1, Phf6, Picalm, Pik3cd, Pik3r1, Pim1, Pip5k1a, Pitpnm1, Pkm, Plcg1, Plec, Plek,
Plekha2, Ppfibp1, Ppm1b, Ppm1g, Ppp1ca, Ppp1cb, Ppp1cc, Ppp1r16b, Ppp2ca, Ppp4r2, Prdx2, Prex1, Prpf8, Prxl2a, Psip1, Psma6, Psmd12, Psme4, Psph, Ptgfrn, Ptpn1, Rab11fip1, Rab11fip4, Rab3gap2, Rabgap1l,
Rack1, Rad21, Ralbp1, Ramp1, Ranbp2, Rap1b, Rasa3, Rbpj, Rbpj-ps3, Rcan3, Rcc2, Rel, Rhof, Ric1, Rnf19b, Rnh1, Rora, Rorc, Rpl10a-ps1, Rpl12, Rpl13a, Rpl14, Rpl18a, Rpl22l1, Rpl26,
Rpl27a, Rpl3, Rpl8, Rpl9, Rps18, Rps21, Rps27a, Rps3, Rps5, Rps6-ps4, Rps6ka3, Rps8, Rrp1, Runx1, S100a4, Saraf, Sarnp, Sars1, Sat1, Sbno1, Scaf11, Scd1, Scd2, Scyl2, Sdf4,
Sdha, Sec11c, Serinc3, Sesn3, Setd3, Setx, Sf3b1, Shmt2, Ski, Skil, Slc12a2, Slc16a3, Slc38a2, Slc39a10, Slc39a14, Slc4a2, Slc4a7, Slc5a3, Slc6a6, Slc7a5, Slco3a1, Smc4, Smchd1, Smu1, Snrnp70,
Sp3, Spcs2, Spn, Spred1, Sptan1, Sptbn1, Srgn, Srpk1, Srrm2, Stat1, Stat3, Stat5a, Stat5b, Stip1, Stk38l, Stra6, Stx11, Sumo3, Suz12, Szrd1, Tacc3, Tars1, Tbc1d10b, Tbl1xr1, Tcf20,
Tcp1, Tent5a, Tes, Tgm2, Thy1, Timm23, Tln1, Tmf1, Tnfsf11, Tnk2, Top2a, Lcp1, Tpi1, Tpm4, Tpt1, Trabd, Traf6, Trip12, Trps1, Ttc39b, Tuba1a, Tubb5, Tubb6, Tubg1, Txk,
Uba1, Ubash3b, Ube2m, Ubr4, Ubr5, Ubxn7, Uchl5, Usp34, Usp47, Vars1, Vasp, Wapl, Wdr1, Wdr26, Wnk1, Zbtb32, Zdhhc20, Zfp106

Down-regulated or lower (496):
9130401M01Rik, Abcb1b, Abce1, Ablim1, Acp1, Acsl5, Actb, Adsl, Aen, Akt2, Alyref, Amd1, Ankrd44, Aprt, Aqr, Arhgap15, Arhgdib, Arhgef3, Arpc5, Arrdc3, Asnsd1, Atad1, Atad3a, Atf4, Atp2a3,
Atp5f1a, Atp5f1c, Atp5pb, Atxn1, AW822252, Azin1, B3gnt2, Bax, Bcl2, Bcl2l1, Bloc1s2, Bms1, Bpnt2, Brix1, Btg2, Btla, Bzw1, Bzw2, C1d, Cad, Calb1, Calcrl, Calm1, Canx, Caprin1,
Casp3, Cast, Cbx3, Ccnd2, Ccng1, Cct4, Cd200, Cd226, Cd274, Cd28, Cd3d, Cd4, Cd5, Cd53, Cd6, Cd69, Cd84, Cdc123, Cdc42, Cdca7, Cdk4, Cdk5rap1, Celf2, Chst2, Clns1a,
Clptm1l, Cmah, Cnbp, Cntrl, Cox7c, Cr1l, Csde1, Csnk1a1, Cst7, Ctps1, Cyp51, Dars1, Dcun1d1, Ddb1, Ddias, Ddx21, Ddx27, Ddx47, Ddx5, Dennd2d, Dglucy, Dhfr, Dis3, Dkc1, Dnaja2,
Dnajc2, Dnajc5, Dnmt3a, Dock10, Dock11, Dpysl2, Dst, Dusp2, Dut, Dynll1, Ebna1bp2, Eef1g, Eftud2, Ei24, Eif1a, Eif2s3x, Eif3e, Eif3l, Eif4a1, Eif4a2, Eif4b, Eif4g2, Elf1, Elp1, Emg1,
Eno1, Erap1, Erdr1x, Esyt1, Exoc4, Fabp5, Fam107b, Far1, Fasn, Fem1a, Fh1, Ftl1, Ftsj3, Fubp1, Fyn, Galnt6, Gapdh, Gart, Gbp2, Rgs16, Gfm1, Gimap3, Gimap4, Glipr1, Glrx3,
Gls, GM10040, Gm10052, Gm10123, Gm10163, Gm10288, GM10801, Gm13237, Gm28043, GM28048, Gm4294, Gm4735, Gm7336, Gm8797, Gm9531, Gm9794, Gm9843, GM9864, Gnai3, Gpr171, Gpr174, Gramd1b, Grap, Gtf2h1, Gtpbp4,
Gtse1, Gvin4, H13, H1f3, H2aj, Hdgfl3, Heatr1, Hipk3, Hmgcr, Hmgcs1, Hmgn1, Hmgn2, Hnrnpa1, Hnrnpab, Hnrnpc, Hnrnpdl, Hnrnpf, Hnrnph1, Hnrnpk, Hnrnpl, Hnrnpu, Hprt1, Hsp90ab1, Hspa5, Hspa8,
Hspd1, Idi1, Ifih1, Ikzf1, Il2, Il21r, Imp4, Impa1, Inpp4b, Insig1, Irag2, Irf4, Itgb1, Jak2, Jak3, Khdrbs1, Kif15, Laptm5, Lcp2, Ldha, Lef1, Lypla1, M6pr, Mad2l1, Magt1,
Mak16, Man2a1, Map3k1, Map3k8, Mat2a, Matr3, Mbnl1, Mcm4, Mcm5, Mdfic, Mdm2, Mdn1, Med30, Atr, Morf4l1, Mrpl9, Ms4a6b, mt-Co1, mt-Co2, mt-Co3, Mtr, Mtrr, Mybbp1a, Myo1g, Naa20,
Nabp1, Nap1l4, Nasp, Nat10, Ncoa7, Nefh, Nip7, Noc2l, Noc3l, Noct, Nol11, Myc, Nolc1, Nop10, Nop14, Nop56, Nop58, Nopchap1, Npm1, Nras, Nrn1, Nsa2, Nudt5, Nup107, Nup210,
Nutf2-ps1, Ociad1, Odc1, Oga, Id3, Otud4, Pa2g4, Pabpc4, Pak2, Pclaf, Pcna, Pfas, Pgk1, Phb2, Phkg1, Phlda3, Pitrm1, Pno1, Pola1, Pold2, Polr1a, Polr1b, Polr2m, Ppan, Ppia,
Ppib, Ppid, Ppip5k2, Ppm1f, Ppp1ccb, Ppp4r3b, Ppp5c, Prdx1, Prkca, Prmt5, Prmt7, Psma3, Psmb4, Psmc2, Pspc1, Psrc1, Pten, Ptma, Ptp4a3, Ptpn6, Ptpn7, Ptprc, Lars1, Pum3, Pwp1,
Pwp2, Pycr2, Rangap1, Rbbp7, Rbm17, Rbm3, Rbm39, Rbmx, Rcl1, Rcsd1, Rgs1, Rinl, Rpe, Rpl10-ps3, Rpl23, Rpl23a, Rpl28, Rpl29, Rpl31, Rpl32, Rpl35rt, Rpl36, Rpl38, Rpl39, Rpl4,
Rpl41, Rpl7, Rpl7a, Rpl7l1, Rplp0, Rplp1, Rps12-ps3, Rps13, Rps15, Rps16, Rps17, Rps2, Rps24, Rps27, Rps27l, Rps29, Rps3a1, Rps4x, Rps6, Rps6ka1, Rps9, Rpsa, Rrm1, Rrm2, Rrn3,
Rrp12, Rrp7a, Rsl1d1, Rsl24d1, Rtel1, Ruvbl1, Ruvbl2, Rxra, Satb1, Sdhd, Sec24c, Sec61a1, Sla, Serbp1, Set, Sf3b3, Sfpq, Sh3kbp1, Shisa5, Shmt1, Shq1, Skic3, Slamf6, Slc16a1, Rfc1,
Slc19a2, Slc1a5, Slc25a17, Slc38a1, Slc38a6, Slx1b, Sms, Snrnp40, Snrpe, Snu13, Snx5, Spry1, Spry2, Sri, Srp54a, Srp54b, Srp72, Srsf1, Srsf2, Srsf3, Srsf5, Srsf6, Srsf7, Ssr3, St6gal1,
Stk26, Stox2, Stt3a, Supt20, Syncrip, Taf1d, Tagln2, Tap1, Tardbp, Tdg, Tex15, Tfdp1, Tfrc, Themis, Thumpd1, Tle3, Tm9sf3, Tmc6, Tmed2, Tmed5, Tmem131l, Tmem167, Tmem87a, Tmsb10, Tmsb4x,
Tnfaip8, Tnfsf4, Tnfsf8, Tnpo1, Tomm5, Tomm7, Tomm70a, Top2b, Tpm3, Tra2b, Trac, Traf3ip3, Trap1, Trbc2, Trib2, Trnt1, Tsn, Tsr1, Tsr2, Tuba1b, Txn1, Txnip, Tyms, Uba2, Ubb,
Ube2i, Ube3a, Uhrf1, Utp15, Utp20, Utrn, Wdr18, Wdr3, Wdr75, Wdr77, Wdr82, Xpo1, Xrcc5, Ybx3, Ywhae, Ywhaz, Zfas1, Zfp207, Zfp266, Zfp397, Zmat3

Set: recombinant murine SAA1 Th17 cells 2ng-ml 48 hrs GSE71281
Study: GSE71281
